Gene list: CPC020 VCAP 24H-BRD-K64517075-10.0
Species: Homo sapiens
Database: Enrichr library LINCS L1000 Chem Pert
Set type: genes differentially expressed after treatment with a drug or compound
Resource: https://clue.io/

Up-regulated or higher (191):
AASS, ABCA5, ABCA6, ABR, ADAR, ADH5, ADRA2A, ADRB3, AICDA, AK2, AKR1C3, AKT1, ALG8, ALOX5AP, ANP32A, AP3S2, APEH, APIP, AQP1, ARHGEF18, ARID5B, ASRGL1, ATG9A, ATP2B3, ATP5MJ,
B9D2, BARX1, BATF, BTD, BTF3P11, BUB1, C11orf71, C2CD2L, C2CD5, CA14, CACNA1I, CALM1, CBLL1, CCDC30, CCKAR, CCL25, CD33, CDC14A, CDC42EP2, CDH10, CDH6, CDHR1, CDKN2D, CEP72, CILP,
CLBA1, CLCN7, CLEC4A, CMAS, CNKSR1, COL10A1, COL1A1, COL8A2, COPS7B, COPS8, CORT, CPA4, CPED1, CRBN, CREB1, CREB3L1, CREBBP, CREBZF, CRISP1, CTF1, CYP2W1, DAG1, DCAF10, DCAF11, DDIT4,
DICER1, DKK3, DNAH9, DNAJC6, DNMT3L, DSG2, DTNA, DUSP10, DYNC2LI1, EDEM2, EIF1AX, EIF5B, ELP3, EP400, EPHA2, ERLIN1, EZH1, FAM50A, FBXL12, FERRY3, FOXC2, FOXO4, FOXRED2, GAA, GAPDH,
GNAT1, GNS, GRID2, GTF2F1, HAVCR1, HDC, HEY1, HIGD1B, HIGD2A, HNF4G, HSD17B11, HSP90B1, HSPG2, HSPH1, ICAM3, IGHM, IKBKB, IKBKE, IL15, IL4R, ISG20, ITGAV, ITSN2, JPT2, JUN,
KCNQ1, KDM4A, KDM4B, KLF9, KLK2, KRT10, LGALS4, MAIP1, MELK, MRPL12, MVB12B, MYDGF, NEU2, NOTCH1, NOX4, NPHP4, NPR2, NPRL2, NPTX1, NPY, NQO2, NR3C1, NTRK2, NUDT21, OR10J1,
PAPOLB, PATJ, PAX4, PHGDH, PKIG, PLCE1, POLG2, POU3F2, PPARG, PPIL2, PPP2R5B, PRKAG2, PTCRA, PTGDR, PTK2B, PTPN21, PTPRC, PXMP2, RBM15B, RRP8, SGF29, SMARCA4, SNCA, SOX11, SPDL1,
STK10, STX1A, SYK, TANC2, TAOK2, TERF2IP, TRIM13, TSEN2, TWF2, UNC93B1, VWA7, XBP1, XPNPEP2, YIPF1, ZNF33B, ZNF586

Down-regulated or lower (78):
ADAM3A, ADM, AGER, AMH, ANKRD36BP2, ARL1, ASGR2, ATXN7L1, AUH, BAHCC1, BBS7, BCAR3, BCL6, BCL7A, BRCA2, CACNG2, CADM3, CAPNS1, CAPRIN1, CBLB, CCDC170, CD320, CDC25A, CDC42, CDK1,
CDK13, CLSTN1, CNOT4, COPB2, CRB1, CTNND1, CYP1A1, DCAKD, DLK1, DLK2, DTNA, DUSP4, EEA1, EED, EFCAB14, EIF2B1, ELAC2, FAM135A, FLJ11292, FN1, FOLH1, FRMD4B, FUBP1, GABRG2, GABRR2,
GUCY1A2, HELZ, HLA-DRA, HMBS, HNRNPL, HR44, IGSF3, KDSR, LINC01565, LYRM1, MTFR1, NR4A2, OXCT1, PTMA, QTMAN, RAB27A, RFX5, RMDN3, SMNDC1, ST7, STAT5B, TGFBR2, TIMM17B, VPS72, ZC2HC1C,
ZMYM2, ZNF232, ZNF862
